# MYC OE MOUSE GSE27159 CREEDSID GENE 1273

Organism: Mus musculus
Source: Enrichr library TF Perturbations Followed by Expression
Set type: genes differentially expressed after knockdown, knockout, mutation or overexpression of the named gene
Resource: http://www.ncbi.nlm.nih.gov/geo/

Up-regulated or higher (342):
Aard, Aass, Abi3bp, Ackr3, Acp3, Actg2, Adamtsl4, Adrb2, Agt, Akap12, Aldh1l2, Alpl, Amhr2, Ang, Angpt1, Angptl4, Ankrd29, Anxa8, Aoc3, Aqp1, Aqp5, Arrdc3, Asb4, Asb5, Asf1b,
Aspn, Atoh8, Atp10d, Avil, B3gnt9, Bdkrb1, Bgn, Bmp2, Bpifc, Brinp3, Bst2, C3, Calhm5, Camk2n2, Cap2, Casp1, Cav1, Cbr3, Cc2d1a, Ccdc80, Ccl2, Ccl5, Ccl7, Ccn2, Ccn5,
Cd14, Cd24a, Cd302, Cd34, Cds1, Cdsn, Cebpd, Celf4, Cgref1, Chrdl1, Cilp, Clcf1, Cnn1, Col1a2, Copz2, Cp, Cpne8, Crabp2, Creb3l1, Crlf1, Csrp2, Ctxn3, Cxcl1, Cxcl10, Cxcl12,
Cxcl5, Cxcl9, Dcaf15, Dclk1, Dhx58, Dio2, Dkk2, Dmrta2, Dnaja2, Dnajb1, Dnmt3l, Dram1, Dtx3l, Dusp1, Dynap, Ece1, Ecm1, Efna1, Ehd3, Emilin2, Emp2, Epgn, Eva1a, Evi2a, Fads6,
Fam114a1, Fam50a, Fbln7, Fbxo17, Fbxo2, Fezf1, Fgf7, Fmo1, Fmod, Foxf1, Fst, Fuom, Fxyd5, Gap43, Gatm, Gbp2, Gbp3, Gbp6, Gbp7, Gcdh, Gdf5, Gdnf, Gem, Get3, Gfpt2,
Gjb3, Gldc, Glis3, Gng11, Gpr153, Grk5, Gstm2, Hacd4, Higd1c, Hoxd9, Hs3st3a1, Hspb1, Hspb6, Hspb8, Dap, Id2, Ier2, Ifi27, Ifi44, Ifit1, Ifit3, Igfbp2, Igfbp4, Igfbp7, Il11,
Il6, Irf7, Irf9, Isg15, Itfg1, Junb, Kcne4, Kctd8, Kdelr3, Lcn2, Ldhb, Lgals3, Lgals3bp, Lgi2, Lmo1, Lonrf3, Lox, Lpar3, Lrrc75b, Lrrc8e, Lypd6, Lypd6b, Mal2, Man2b1, Manba,
Masp1, Mcub, Medag, Hgf, Mfrp, Mgp, Mgst1, Mlf1, Mme, Mmp14, Mmp2, Mmp3, Mpo, Mreg, MT2A, Mustn1, Myb, Mylk3, Neto2, Nfil3, Nfkbiz, Nlrc5, Npr3, Npy, Nr4a1,
Nrn1, Oasl2, Id3, Orc6, Osr1, P2rx7, P4ha2, Pak3, Parm1, Parp9, Pde3b, Pde4b, Pde8a, Pdgfra, Pdlim4, Pdpn, Pdzrn4, Perp, Phkb, Phyh, Pkn1, Pla2g4a, Pla2g5, Plac8, Plpp3,
Plscr4, Pon3, Ppbp, Ppp1r3c, Prdx2, Prex1, Prg4, Prkca, Prr16, Prr5l, Prrx2, Prss35, Psmb8, Psmb9, Ptgs1, Ptpn22, Ptprf, Ptx3, Pxylp1, Qpct, Rab30, Rab32, Rad23a, Ramp1, Ramp2,
Ramp3, Ranbp3l, Rasl12, Rbm20, Reln, Rem2, Retreg1, Rgs17, Rgs2, Rgs4, Rhoj, Cck, Rnase4, Rnaseh2a, Rnd1, Rnf125, Rnf180, Rorb, Rsad2, Rtp4, S100a1, S100a13, S100a3, S100a4, SAA3P,
Samd9l, Scara5, Selenom, Selenop, Sema4f, Serpine1, Serping1, Sfmbt2, Sfrp2, Shox2, Slc16a2, Slc1a3, Slc2a13, Slc41a2, Slpi, Smad6, Smoc2, Sned1, Snx7, Socs2, Sod3, Sohlh1, Xdh, Sox2, Sphk1,
Spon2, Spry3, Srpx2, Stac2, Susd1, Sybu, Syt13, Sytl2, Tac1, Tafa2, Tent5a, Thy1, Timp3, Tlr2, Tmc6, Tmem190, Tmem45a, Tnfaip6, Tnn, Tnxb, Tph2, Trabd2b, Trmt1, Tspan12, Tst,
Ttc39c, Ttpa, Tubb2a, Ubl4a, URAHP, Usp18, Vamp8, Vdr, Vgll3, Vps35, Wdr83, Wdr83os, Wnt5b, Xaf1, Zbp1, Zdhhc14, Zswim4

Down-regulated or lower (185):
Acot1, Adamts20, Adgra2, Adgrg6, Adh7, Ahnak2, Aif1l, Ak3, Amph, Ank3, Ankrd6, Areg, Arg1, Arhgdib, Bcl2l11, Bex1, Ccng1, Cdh11, Cdh2, Cdkn1a, Cenpv, Cipc, Clec1a, Cnr1, Col11a1,
Col4a1, Col4a2, Col4a5, Cpm, Crabp1, Crybg2, Csgalnact1, Cth, Cyp51, Cytip, Dennd2a, Dhcr24, Dlk1, Dnm3os, Dnmt3a, Dsp, Dyrk3, Eda2r, Egr2, Eml4, Epha3, F2r, Fads2, Fam117a, Fam169a,
Fap, Fbn2, Fbxl16, Fgfbp1, Fibin, Flrt3, Foxg1, Galnt12, Galnt18, Gask1b, Gata6, Gli2, Gpat3, Gramd1c, H19, Hic1, Hmcn1, Hmgcs1, Hoxa10, Hoxa2, Hoxa5, Hoxa9, Hoxb3, Hoxb5, Hoxb6,
Hoxb8, Hoxc8, Hoxc9, Hpcal1, Hunk, Idi1, Ifi30, Igsf9, Il17rd, Inka1, Iqgap2, Islr, Itga6, Itgb2, Itm2a, Jag2, Klf12, Klhl30, Lamc1, Fez1, Macroh2a2, Mamdc2, Maoa, Map3k1, Mboat2,
Meis2, Mertk, Mest, Mettl5, Mid1ip1, Mmp12, Msln, Msmo1, Mvd, Myh10, Nap1l2, Nherf1, Nid1, Nid2, Nnmt, Nrep, Nrk, Pcdh7, Pde5a, Pde8b, Peg3, Pex11a, Pgm5, Pla2g7, Plac1,
Plch1, Podxl, Polr2k, Pou3f1, Pou3f3, Ppp1r13b, Prr9, Ralgps2, Rarb, Rasd2, Rbp1, Rbpms, Rbpms2, Reep6, Rftn1, Rgcc, Rgma, Rnf128, Ror2, Rtkn2, Sema3e, Sema5a, Serpinb2, Shank3, Shroom2,
Sipa1l2, Six1, Slc29a1, Slc35g1, Slc38a4, Slc40a1, Slc6a15, Smpdl3b, Sorl1, Sox11, Sprr1a, Spry1, St6galnac4, Stag3, Stard4, Stra6, Syt14, Tdrkh, Tead2, Tenm4, Tfap2b, Tm7sf2, Tm7sf3, Tmem176a, Tmem176b,
Tmem47, Tmem51, Tnfrsf4, Tspan7, Tubb3, Zbtb18, Zcchc3, Zfhx4, Zic1, Zmat3

Study: GSE27159
